Set: Pde6b RD1 mutation (postnatal day 2) mouse GSE41821 sample 2673
Species: Mus musculus
Database: Enrichr library Gene Perturbations from GEO
Study: GSE41821
Set type: genes differentially expressed after knockdown, knockout, mutation or overexpression of the named gene
Resource: http://www.ncbi.nlm.nih.gov/geo/

Up-regulated or higher (180):
1700088E04Rik Chek1 Ercc6l Scara3 Appl1 Pole Tfr2 Zmym4 Rasal2 Neil3 Csnk1g1 Inhbe Zfhx4 Homer2 Cenpe Sftpb Dtl Zwilch Crygd Vrk2 Atoh7 Dlx2 Caap1 Cwc22 Ttr
Pf4 Sfrp2 Hmgn5 Id2 Mastl Dlgap5 Lin9 Itpr1 Crybb1 Ppp1r14a Yes1 Prdm4 Slc25a36 Zfp120 Dglucy Serpinb6a Pawr Nat2 Hjurp D030029J20Rik Kif4 Arid5b Spidr Hr Ddx59
Clp1 Zfp87 Pds5a Dync1i1 Zfp991 Slc26a6 Mrnip Iqgap2 Pnp2 Pikfyve Gm11944 Zfp287 Zfp445 Gjd2os Slc7a8 Stil Supt16 Cyp26a1 Kdm6a Fign Oxsr1 Gja1 Bmpr2 Chrna5 Ddx52
Gli3 Rgs7 Ebf3 Hmga2 4833441D16Rik Ccdc59 Rab3gap2 Kcnn2 Maf Slc12a2 Crybb3 Foxd1 Shc3 Pbdc1 Sowaha Eml6 Kctd12 Rictor Smc2 Snhg5 Ficd Ptpn4 4930533N22Rik Gm3373 Tgfbr1
Loxl1 Gm2897 Kcna2 Gstk1 Crygb Zbtb16 Tab3 2700099C18Rik Fzd5 Cryab Cryba4 Epha3 Cryga Tyrp1 Hhip Vamp8 Col5a2 Atp11c Hmmr Zic3 Trim44 Kcnip4 D530037H12Rik Gm20274 Xpo4
Cryaa Gpc4 Pde6b U90926 Lin7c Tmpo Rapgef6 Samsn1 Esco1 Cyp4f13 Defa3 Crabp2 Spa17 Sprr2a2 C80012 Plk4 Xist Cdkal1 Kdm5a Zfp280c Myo9a Igfbp3 Ung C79242 Cryba1
Tnip2 Selenop N4bp2l1 Zfhx3 Camk1d Bub1 Sgk2 Nsmaf Vav3 Nckipsd Rhoj Xlr3b Zcchc10 Ccne1 Tyrobp Pgap6 Clk1 Pmel Ccdc71l Erdr1x Zfp472 Paip1 Kcna6 Hace1 Snhg11
Gm14326 Mylpf Melk Etaa1 Zfp60

Down-regulated or lower (419):
Gosr1, Gdf10, Kcne5, Pcsk2, Mt1, Pdap1, Ap2s1, Usf1, Kif2c, Slc16a3, Mapre3, Dhrs3, Rph3a, Coa3, Nr2e3, Max, Tubb2a-ps2, Camk1g, Aipl1, Chrnb4, Rabgef1, Ogfr, Ybx2, Adam17, Sec14l2,
Tcof1, Tsc1, Galt, Scamp5, H3c14, Stac2, Drg2, Pnkp, Crtc2, Rrp1, Abcc10, Smpd1, Srprb, Ca14, Frmd4b, Cartpt, Brd3, Ddx56, Limk2, Scd2, Apba3, Abca2, Hk1, Ppp2r2b, Wbp1l,
Slc25a42, Cdh10, Ddx41, Coq8b, Dscaml1, Dnajb12, Tctn2, Psap, Ngfr, Ppp5c, Coq5, Actr1b, Pex5, Ripor1, Dbnl, Hook2, Xpo5, Chtf18, Cngb1, Por, Dctn1, Padi2, Josd2, Trmt1, Extl3,
Svop, Pknox1, Zfp395, Phf23, Akt2, Drc4, Mtfp1, Raver1, Rom1, Ndrg2, Ykt6, Btd, Triobp, Cacna1f, Pacs2, Mad1l1, Mt2, Gap43, Slc5a6, Susd4, Rnf41, Sgsm3, Sap30bp, Stk40, Dnajc4,
Syp, Wasf3, Ece1, Vps18, Pcp4l1, Rcvrn, Acy1, Npy, Arpc4, Tmem9, Klhl25, Psrc1, Nrbp1, Zfp764l1, Mapk6, Spryd3, Trip10, Hpca, Wdr31, Dffb, Phf2, Pias3, Gpr108, Rgs16, Acaca,
Rad23a, Dusp14, Ptcd1, Pfkfb3, Gm5589, Ess2, Tmcc3, Paqr4, Naaa, Ramp2, Igsf8, Cdk5rap1, 4833439L19Rik, Mob2, Selenom, Nomo1, Cyp4f16, Vangl2, Iqcc, Tsc22d4, Vps72, Nabp2, Cyb5r3, Rhoa, Rnf167,
Armc6, Csrp1, Cops7a, Naa10, Adgrb1, Gm8096, Cyth1, Skic2, Slc6a9, Chrnb2, Rara, Cbx2, Abtb1, Atp6v0a1, Sufu, Vstm2a, Sncb, Efna2, Sgta, Mbtps1, C1qc, Tnrc18, Sf3a2, Ddx3y, Pdlim4,
Plac9, Epas1, Rrp7a, Gmip, Cend1, Ehmt2, Prxl2b, Zfp81, Pnoc, Cdk11b, Nme3, Aptx, B9d2, Pnn, Cabp1, Foxj2, Tom1l2, Guca1a, Hs3st1, Niban2, Uhrf1, Ppara, Egr1, Eif2s3y, Vtn,
Drd2, Ppp2r5b, Acox3, Gm3579, Rnf114, Rbm10, Rcn3, Nfya, Supt20, Tpra1, Jdp2, Lynx1, Syt1, Ciao1, 5830417I10Rik, Nxnl2, S1pr3, Nt5c, Ambra1, Gabrd, Pld3, H4c2, Ubr7, Dnmbp, Pth1r,
Hhat, Khk, Agpat3, Letmd1, Rbm19, Dpp6, Crabp1, Exo1, Ubqln4, Pcbp4, Thrap3, Med25, Top1mt, Polr3gl, Otub1, Zfp688, Os9, Tdrd7, Gipc1, Mgat1, Tollip, Map2, Cnot8, Fkbpl, Clcn6,
Plekhb1, Cpne6, Ift20, Apbb1, Recql4, Gpsm3, Mrps5, Aup1, Ptk7, Smpd2, Fam110a, Msi1, Arnt, Slc27a1, Lamp5, Cog2, Fastk, Tha1, Capzb, H4c3, Igf2r, Gabra2, Nkd1, Sult4a1, Coro1c,
Zfp64, Trp53, Bcas3, Gadd45g, Pde1b, Vipr2, Hdac5, Nans, Klc4, Smn1, Rtbdn, Get3, Rab1b, Farsa, Gtf2f1, Tulp1, Bcl2l13, Rho, Dpf3, Tnpo2, Vps37b, Aars1, Spr, Ywhag, Ctr9,
Cygb, Pacrgl, Ddx19a, Cnga1, Bsg, Sars1, Kcnip3, Ppil2, Decr2, Cdc25c, Cdkn1a, Nfic, Pdlim3, Gnat1, Tyro3, Susd2, Slc1a2, Aip, Rabepk, Pcp2, Cplx1, Rab5c, Wdr74, Srebf2, Insm2,
Tbl3, Slc8a3, Agpat1, Slitrk1, Uty, Gpn3, Sdf2l1, Ahdc1, LOC100045796, Tle3, Ccar2, Tbx3, Acin1, Dlg4, Gale, Klhl24, Fancg, Naga, Dmtn, Zmat5, Txnip, Usp20, Heyl, Zfp385a, Eno2,
Cbln1, Mid1, Tspan7, Dnph1, 2610524H06Rik, Med12, Evc, Cyfip2, 1810055G02Rik, Ppef2, Sbds, P4ha1, Adar, Kif1a, Slc15a2, Sgpl1, Pdk2, Cradd, Mapk8ip3, Pfkl, Col9a2, Plod1, Plekhf1, Fkbp8, Cc2d1a,
Cinp, Sigmar1, Ate1, Atp8a2, Cttnbp2nl, Pip4k2c, Ndrg1, Hmg20b, Zmiz1, Cryba2, Kctd10, Cx3cl1, Ubl7, Samd11, Bcl2l1, Ino80e, Tmem184b, Hspbp1, Katnb1, Adam11, Cnpy3, Stat2, Gdap1l1, Hmbox1, Ppp1r15a,
Mrto4, Smtn, Gbx2, Tubb4a, Atcay, Kcnab2, Tppp3, Dhx8, Hsd3b7, Dvl2, Nfkbib, Cant1, Scrn2, Mlst8, Ppme1, Rad51d, Gm2a, Stip1, Akap1
